Organism: Homo sapiens
Source: Enrichr library L1000 Kinase and GPCR Perturbations
Set type: genes differentially expressed after knockdown, knockout, mutation or overexpression of the named gene
Resource: https://clue.io/

Up-regulated or higher (300):
ACVRL1, AJAP1, ALDH7A1, ALOXE3, ANK2, ANP32A-IT1, AQP6, ARHGAP1, ASCL3, ASMTL-AS1, ATG12, ATN1, ATP8B3, AZGP1, B3GALT1, BAIAP2L2, BLM, BOLA1, BPI, BRSK2, BTN2A3P, C10orf95, C8G, CA5B, CACNA1E,
CAMK2A, CAPZB, CASP10, CBL, CCN6, CCZ1, CD1C, CD44, CDH12, CDK10, CDK5RAP1, CEP295, CEP41, CHAT, CISD1, CLASRP, CNGA1, CNGB1, COQ8B, CRACDL, CRLF2, CRTC1, CSF1, CSH1, CSH2,
CSHL1, CWH43, CXCR5, CYP2D6, CYP46A1, CZIB, DCAF7, DCTN4, DDO, DDR1-DT, DDX28, DENND2A, DENND4C, DHX34, DIPK2B, DIXDC1, DLGAP1, DNAH3, DNASE1, DNMT1, DRC4, DUS2, E2F4, EFHC2, EFR3B,
ELMO3, ELOVL5, ELP6, EML2, EMX1, EPOR, ERCC6L, ERN1, F9, FAM20B, FAM76A, FAM90A1, FGF21, FGFR1, FKBP4, FLJ11292, FLJ20712, FRAS1, FUT9, FZD9, GABRB1, GAST, GEMIN8, GFER, GIMAP4,
GNAT2, GNRHR, GP6, GPALPP1, GPC5, GPLD1, GPR50, GPR75, GPR88, GPX5, GRHPR, GRIA3, GRM5, GSTCD, GTF3C1, GTPBP1, HADHB, HCG9, HCRTR2, HOOK2, HS6ST1, HSPB3, ICOSLG, IDH1, IFT27,
IGF2-AS, IL12RB1, INSIG1, INSL5, INTS1, KATNIP, KCND3, KCNH1, KIAA0509, KIAA0753, KIF18B, KIF5A, KIR2DS4, KLF8, KLHL35, KPTN, KRT38, L3MBTL1, LILRA1, LIMK2, LINC03124, LMAN1L, LMF2, LOC100128640, LOC100130331,
LOC100131298, LOC100272228, LOC100507424, LOC220077, LOC647070, LOC92249, LRRC19, LTB4R, LUC7L, LYRM2, MAML1, MAPK8IP1, MAPKAPK5-AS1, MASP2, MAST1, MBTD1, MCF2, MCM3AP, MED23, MED25, MINDY2, MINK1, MIP, MIR600HG, MLLT1,
MMP17, MS4A5, MSH3, MSMB, MTTP, MUTYH, MYO15A, MZB1, NALF1, NAP1L3, NEK9, NEU3, NEUROG1, NGLY1, NPVF, NRSN2, NUDT7, ONECUT1, OPRL1, OR1D2, OR3A1, ORC4, OS9, OSBPL7, OTOR,
PBOV1, PDE6A, PDZRN4, PERP, PLA2G2F, PLA2R1, PMFBP1, POU6F2, PPBPP2, PPP1R37, PPP1R9A, PROX1, PTPRN2, PTTG1IP, RAB4B, RANGAP1, RASGRF1, RAX, RFX2, RGS20, RNF40, RPAP3, RPGR, RRN3P1, RTEL1,
SCAND2P, SEC14L3, SETDB1, SH2D3C, SIX6, SLC10A1, SLC1A3, SLC22A7, SLC6A11, SNRNP70, SORBS3, SOX1, SP140L, SPAG16, SPG11, SPIDR, SPMAP2, SQOR, ST7, STAT5B, STMN3, STRN4, STX8, SYT12, TAS2R3,
TBL1Y, TBXA2R, TEX41, TFAP2A, THAP3, TLR2, TMEM151B, TMEM74B, TMEM8B, TNFRSF8, TNNI3, TOP3B, TOX4, TP53AIP1, TP73, TRAP1, TRPV5, TSNAXIP1, TSPAN31, TUB, TUBA3D, UBA6, UPF1, VWA1, WNT3,
WNT4, WNT5A, WWOX, XIAP, ZBTB22, ZFAND3, ZFHX4, ZNF177, ZNF180, ZNF221, ZNF224, ZNF304, ZNF322P1, ZNF334, ZNF440, ZNF446, ZNF500, ZNF518A, ZNF552, ZNF606, ZNF613, ZNF747, ZNF770, ZNF839, ZSCAN16

Down-regulated or lower (300):
PIP4K2C, ZNF556, MT1M, PPFIA4, FAM149A, HOXD12, ADGRE5, NBR1, CEMIP2, PPIP5K2, SLC35F5, BMP1, VASH2, CIAPIN1, MPZL1, SMIM2, STX2, CLASP2, KDELR3, ATP6V1G1, SLC4A2, PLCG1, PAPOLG, SLC3A2, ARHGAP28,
ERGIC2, VCP, EMP1, ANXA2P3, ENDOU, TRIM16, P3H1, PSMD1, CORO7, LMO7, PRSS22, USH2A, SERGEF, SPTLC2, TRMO, EDNRB, ARL8B, BMS1, RNF103, OR2H2, FBXL2, UTP20, RNFT2, FMO6P, DDX50,
CCDC102B, FNBP4, ANKRD36BP2, CDC25A, FAT1, HEG1, ROS1, COA1, ST8SIA5, RBM15, CTDSP1, ZNF174, GTF2F2, EFCAB11, AKTIP, ANO10, OXA1L, BTK, RPS4Y1, MYD88, DDX46, CPS1, RABL3, NAP1L1, IL32,
CLIP4, COL19A1, CDK13, SUGCT, LRTM1, ARAP2, MYLK3, CUEDC1, SLC25A21, SLC49A3, HFE, NR2C2, MYOZ2, FAM110D, GNS, POLA1, B4GALT1, LDHC, OLFML3, RPS20, STK38, KRT84, FBP2, RPL32, P3H4,
DNAJC22, SEMA3B, CHCHD2, HTR3A, LIMK1, PPM1D, PGAM2, AAR2, ASPA, TLL1, LOC441601, GDF15, SHOC2, MAPK1IP1L, TMEM11, EML1, FOXC2, EXOSC9, PCNT, SLC26A10P, PSME3, SRPRB, RIOK3, CLDN16, GAPVD1,
UBFD1, FASTKD2, ORC5, FAM13B, AKAP11, ICMT, CTSW, USP46, GSTM1, ADAMTS6, CXADR, TMEM87A, PCNX4, BCO1, HCCS, TRIB1, EIF1, SLC25A42, NACA2, TMEM165, GNAS, CHST3, PRSS1, NGF, UTP18,
GYPB, MYOM1, EEF1A1, BBS7, KCTD2, NOS3, FZD8, FOXL1, PRPH, CAV3, NIN, RPL22, RGS13, SYCP1, ST8SIA2, ASB8, PTPA, FAM120A, NUDCD3, ANKRD40, TMEM50A, XPA, TPM1, CAPN11, USH1C,
ZNF557, SNTB2, PKD2L2, IFI35, GFOD3P, SAP30, M6PR, SHCBP1, FAM234B, DYRK2, TYRO3, PIGF, CTSC, UBAP2, PIK3CD, TRAK2, BORCS6, NPY2R, GIT1, IDS, KPNA3, RNF126P1, FAM222B, PDE6H, LARP4,
ACTR1B, EIF3J, PPP1R2, ATF1, GIPC1, PPT1, OPRD1, TMEM43, FCAR, HIF1A, CNTN6, SNRPD1, SLC17A3, LRRC8E, JPT1, RIT1, FAHD2A, LDAF1, NME1, KHDRBS1, RPL23A, ZBTB14, FPR1, EIF3F, FGF8,
RAB5A, NDUFAF5, KIT, PSMD11, AP5S1, DNAJC12, DNAJC9, DNM1, GLRA1, NMI, PIK3CB, ICAM1, PLEKHA1, ATP1B3, LMTK2, FBXO7, CAT, ARPC5, HNRNPK, NOL6, ELOVL1, TMPRSS11D, COX11, BBS4, EIF2B1,
NKX6-1, ATP2A1, NPY1R, UBL4A, ARMC9, TLCD3A, UBE2H, DUS1L, PRKAG2, MFAP3, SNRPF, TXNRD1, GOLIM4, ARHGEF2, MMP20, S100A13, UBXN4, TXNDC9, GIPR, EPHX3, PIGK, PARN, CDC14B, TRIM9, S100A3,
TOP3A, MROH9, LMCD1, PSMA7, H2AX, AOC2, SMG5, GYPA, GSC2, CFL1, RUFY3, TRPC1, TBC1D2, OTUD7B, PGRMC2, H2BC3, IL24, CRCT1, TUSC2, HSPA8, SUN2, MFAP1, TUBD1, CUL3, SRSF6

Gene list: TRIO knockdown 96h HEPG2
